Organism: Homo sapiens
Source: Harmonizome dataset CMAP Signatures of Differentially Expressed Genes for Small Molecules
Set type: small molecule perturbation
Association: gene-small molecule associations by differential expression of gene following small molecule perturbation
Measurement: gene expression by microarray

Increased expression (99):
ABCC2, ABCD4, ABHD2, ADAM22, AGPAT4, AHNAK, ALDH3B1, AOC2, ATP9A, BCL11B, BGN, BMP7, BTBD7, CA12, CACNA1G, CACNB1, CASZ1, CBS, CCL18, CIDEB, COL21A1, CORO2B, CXCR2, CYP3A5, DCAF15,
DHRS12, DMP1, DOCK10, DRD2, EDN1, ELF3, ESR1, FABP3, FGFR1, GPR27, H4C4, HDAC11, HEXA, HLA-DOB, HOXB5, HP, HPS1, IDS, IGHD, INPP4A, ITGB4, KHSRP, KLHL28, KMT5A, LAIR2,
MAPK8IP2, MED18, MINDY1, MMP7, MR1, NEURL1, NR2E1, NTSR1, OAS1, OASL, PAIP2B, PCDHA5, PDE4DIP, PECAM1, PIDD1, PLCH1, PODNL1, PPFIA3, PRDX2, PRSS50, PTCH1, PTPN21, RAB3IL1, RBBP9, RBM19,
RNASE2, SIGLEC6, SIT1, SIX2, SLC1A4, SLC25A40, SLC35C1, SLC9A5, SSBP1, SSX3, STON1, STXBP6, SUGP1, SYK, TBX10, TECPR2, TK2, TNNT3, TOM1, TSC22D4, VPS13D, VWA5A, ZHX3, ZNF573

Decreased expression (98):
- PLEKHA6 (pleckstrin homology domain containing A6)
- PALMD (palmdelphin)
- CRYBA2 (crystallin beta A2)
- NHERF1 (NHERF family PDZ scaffold protein 1)
- TINF2 (TERF1 interacting nuclear factor 2)
- POLD4 (DNA polymerase delta 4, accessory subunit)
- DDIT3 (DNA damage inducible transcript 3)
- TCTN1 (tectonic family member 1)
- PPP6R2 (protein phosphatase 6 regulatory subunit 2)
- DDX6 (DEAD-box helicase 6)
- RUSC2 (RUN and SH3 domain containing 2)
- TMOD3 (tropomodulin 3)
- KIAA0894
- NPM3 (nucleophosmin/nucleoplasmin 3)
- LDAF1 (lipid droplet assembly factor 1)
- B4GALNT1 (beta-1,4-N-acetyl-galactosaminyltransferase 1)
- MAST3 (microtubule associated serine/threonine kinase 3)
- SLC39A1 (solute carrier family 39 member 1)
- KDM5C (lysine demethylase 5C)
- FAM50B (family with sequence similarity 50 member B)
- AUH (AU RNA binding methylglutaconyl-CoA hydratase)
- SLC35H1 (solute carrier family 35 member H1)
- ELOVL4 (ELOVL fatty acid elongase 4)
- GCHFR (GTP cyclohydrolase I feedback regulator)
- HIVEP3 (HIVEP zinc finger 3)
- HOXB13 (homeobox B13)
- SLITRK5 (SLIT and NTRK like family member 5)
- HYAL3 (hyaluronidase 3)
- TOPORS (TOP1 binding arginine/serine rich protein, E3 ubiquitin ligase)
- CATSPERZ (catsper channel auxiliary subunit zeta)
- NR1H3 (nuclear receptor subfamily 1 group H member 3)
- MCRS1 (microspherule protein 1)
- FAAP100 (FA core complex associated protein 100)
- EGLN2 (egl-9 family hypoxia inducible factor 2)
- IREB2 (iron responsive element binding protein 2)
- APEX2 (apurinic/apyrimidinic endodeoxyribonuclease 2)
- SEMA3A (semaphorin 3A)
- FPGS (folylpolyglutamate synthase)
- MTERF1 (mitochondrial transcription termination factor 1)
- TNFSF12 (TNF superfamily member 12)
- TTC23 (tetratricopeptide repeat domain 23)
- CST6 (cystatin E/M)
- SPTLC3 (serine palmitoyltransferase long chain base subunit 3)
- GJC1 (gap junction protein gamma 1)
- CDC45 (cell division cycle 45)
- IRF6 (interferon regulatory factor 6)
- KRI1 (KRI1 homolog)
- ACTG2 (actin gamma 2, smooth muscle)
- DCAF17 (DDB1 and CUL4 associated factor 17)
- GNG4 (G protein subunit gamma 4)
- RASA2 (RAS p21 protein activator 2)
- SPATA2L (spermatogenesis associated 2 like)
- H2AC17 (H2A clustered histone 17)
- ADAM15 (ADAM metallopeptidase domain 15)
- CLK1 (CDC like kinase 1)
- TPCN1 (two pore segment channel 1)
- GABPA (GA binding protein transcription factor subunit alpha)
- ALKBH4 (alkB homolog 4, lysine demethylase)
- PMCH (pro-melanin concentrating hormone)
- CAPN15 (calpain 15)
- PUS1 (pseudouridine synthase 1)
- CD70 (CD70 molecule)
- PTPN13 (protein tyrosine phosphatase non-receptor type 13)
- PIGH (phosphatidylinositol glycan anchor biosynthesis class H)
- LIMS2 (LIM zinc finger domain containing 2)
- MYO1D (myosin ID)
- GAL3ST4 (galactose-3-O-sulfotransferase 4)
- NUBP2 (NUBP iron-sulfur cluster assembly factor 2, cytosolic)
- C1orf159 (chromosome 1 open reading frame 159)
- TRAPPC6A (trafficking protein particle complex subunit 6A)
- USB1 (U6 snRNA biogenesis phosphodiesterase 1)
- OTUD3 (OTU deubiquitinase 3)
- ACTR1B (actin related protein 1B)
- CBR4 (carbonyl reductase 4)
- COPS7B (COP9 signalosome subunit 7B)
- KATNBL1 (katanin regulatory subunit B1 like 1)
- IGSF3 (immunoglobulin superfamily member 3)
- MACROH2A2 (macroH2A.2 histone)
- WDR18 (WD repeat domain 18)
- MUC7 (mucin 7, secreted)
- BIK (BCL2 interacting killer)
- SLC14A1 (solute carrier family 14 member 1 (Kidd blood group))
- CHMP6 (charged multivesicular body protein 6)
- ZDHHC11 (zDHHC palmitoyltransferase 11)
- HOXA4 (homeobox A4)
- NT5C (5', 3'-nucleotidase, cytosolic)
- GRAMD4 (GRAM domain containing 4)
- EFNA1 (ephrin A1)
- USP5 (ubiquitin specific peptidase 5)
- ABCA3 (ATP binding cassette subfamily A member 3)
- TMEM183A (transmembrane protein 183A)
- POP1 (POP1 ribonuclease P/MRP subunit)
- AHDC1 (AT-hook DNA binding motif containing 1)
- SIPA1 (signal-induced proliferation-associated 1)
- PIAS3 (protein inhibitor of activated STAT 3)
- CSRNP3 (cysteine and serine rich nuclear protein 3)
- ZNF668 (zinc finger protein 668)
- CDIP1 (cell death inducing p53 target 1)

Gene set: paracetamol-6284
